CRCGN017_MCF10A.TP53.M_24H:D20
Homo sapiens, Harmonizome dataset Carcinogenome Chemical Perturbation Carcinogenicity Signatures

2-aminofluorene 33.05 um perturbation at 24 h in MCF10A.TP53.M (Carcinogenome)

Set type: small molecule perturbation
Association: gene-small molecule perturbation associations by differential expression of gene following small molecule perturbation
Measurement: gene expression by L1000 assay

Increased expression (11):
SPAG4, ABCC5, PNKP, EAPP, SNX11, TUBB6, HMGA2, EVL, CENPE, PDLIM1, KLF10

Decreased expression (9):
HAT1, PMM2, ADI1, PARP2, PCNA, TKT, CD320, DNAJC15, ZMYM2
